Organism: Homo sapiens
Source: Enrichr library LINCS L1000 Chem Pert
Set type: genes differentially expressed after treatment with a drug or compound
Resource: https://clue.io/

Up-regulated or higher (28):
- LHCGR (luteinizing hormone/choriogonadotropin receptor)
- OR7C1 (olfactory receptor family 7 subfamily C member 1)
- GNL3L (G protein nucleolar 3 like)
- CYP1A2 (cytochrome P450 family 1 subfamily A member 2)
- GMFB (glia maturation factor beta)
- ALG12 (ALG12 alpha-1,6-mannosyltransferase)
- AURKA (aurora kinase A)
- BAG3 (BAG cochaperone 3)
- FOXC2 (forkhead box C2)
- PRCP (prolylcarboxypeptidase)
- STXBP1 (syntaxin binding protein 1)
- PAGR1 (PAXIP1 associated glutamate rich protein 1)
- TCF20 (transcription factor 20)
- PPFIBP2 (PPFIB scaffold protein 2)
- APOE (apolipoprotein E)
- NUDT7 (nudix hydrolase 7)
- ARL4A (ARF like GTPase 4A)
- POU3F2 (POU class 3 homeobox 2)
- DDB2 (damage specific DNA binding protein 2)
- TIMM9 (translocase of inner mitochondrial membrane 9)
- ATRX (ATRX chromatin remodeler)
- BRMS1 (BRMS1 transcriptional repressor and anoikis regulator)
- NPRL3 (NPR3 like, GATOR1 complex subunit)
- MAP7D1 (MAP7 domain containing 1)
- UBQLN2 (ubiquilin 2)
- CTSE (cathepsin E)
- CCDC177 (coiled-coil domain containing 177)
- HOXD3 (homeobox D3)

Down-regulated or lower (20):
- ACOX1 (acyl-CoA oxidase 1)
- ACYP2 (acylphosphatase 2)
- ADCY2 (adenylate cyclase 2)
- ADSS2 (adenylosuccinate synthase 2)
- ALDH3B1 (aldehyde dehydrogenase 3 family member B1)
- AP1M2 (adaptor related protein complex 1 subunit mu 2)
- APPBP2 (amyloid beta precursor protein binding protein 2)
- BIRC3 (baculoviral IAP repeat containing 3)
- CCL5 (C-C motif chemokine ligand 5)
- CIB2 (calcium and integrin binding family member 2)
- DPT (dermatopontin)
- EHMT1 (euchromatic histone lysine methyltransferase 1)
- HAS1 (hyaluronan synthase 1)
- PRB1 (proline rich protein BstNI subfamily 1)
- PRKACA (protein kinase cAMP-activated catalytic subunit alpha)
- RRP8 (ribosomal RNA processing 8)
- SGF29 (SAGA complex associated factor 29)
- ZNF783 (zinc finger protein 783)
- ZNHIT2 (zinc finger HIT-type containing 2)
- ZSCAN2 (zinc finger and SCAN domain containing 2)

Gene list: CPC018 A375 6H-sib 1893-10.0
